# Dnmt1 (DataSet_11_248)

Organism: Mus musculus
Source: KnockTF
Method: differential expression after knockdown or knockout of a transcription factor or cofactor; direction is not given

Most changed genes, in the source's order (200):
Chgb, Adamts3, Slc7a8, Uxt, Map6, Ltb4r1, Gal3st4, C1d, Atl1, Popdc1, Cables1, 9930012K11Rik, Filip1l, Oprd1, Il4ra, Pccb, Ramp2, Grap2, Sema3d, Catsperg1, Rps23, Fchsd1, Afap1l1, Eef1a2, Fosl2,
Dnajc4, Tmem138, A130010J15Rik, 4930447C04Rik, Pcgf2, Slc24a2, Fancg, Tshz1, Bcar1, Dnajc12, Lrrtm2, Zfand2b, Rdm1, Bola2, Kcnb1, Numbl, Trim54, Napg, Alox12, Decr1, H2-T10, Pdik1l, Zfp472, Tcstv2c, Rufy1,
Tmem177, A430005L14Rik, Ahrr, Mrpl33, Diras2, AA543186, Pnldc1, Tpo, Pou2af1, Ccdc136, Cd300a, Abca4, H2-M10.4, Hspg2, Kcng1, Dcaf12l1, Fhl1, Ppil3, Snrpa1, Tmem178b, Acbd4, Arsk, Dpf1, Nfkbib, Obscn,
Pisd-ps2, Chdh, Alg1, Apon, Btbd2, Cend1, Fam3a, Ikzf3, Prdm14, Rgs12, Smyd3, Zfp692, Alpk3, Tmem170b, Ube2f, Osm, Bin3, Enkd1, Gm839, Kng1, Tbpl1, Apoc2, C1ql4, Sec31b, Zfp747,
Psmb1, Adm, Cenatac, Creb3l2, Ostc, Plekhj1, Pvr, Synj2bp, Top6bl, Phf11d, Nip7, Cfap68, Cdk20, Cyp27b1, E330011O21Rik, Gmppa, Il1rap, M1ap, Sec61g, Srd5a3, Zfp1006, Ier5, Intu, Ppp1r14b, Speer9-ps1,
Fkbp3, Gpr19, Igf1r, Serhl, Tcta, Ttyh3, Siva1, Scaper, Mybpc2, Socs5, Tmem161a, Eml6, 9230102K24Rik, Exoc3l4, Gadd45g, Maff, Mrps28, Ptges3l, Slc12a1, Slc23a3, Stard3, Tnik, Unc50, 3000002C10Rik, Atp7b,
Ccdc157, Dll1, Efcab5, Gng12, Grm2, Kcnj10, Pcdh17, Plb1, Ark2c, Rogdi, Rpl30, Tbcc, Zbp1, Zfp608, Ceacam20, Prmt2, Dbndd2, Sema6b, Nudt21, Otoa, Utf1, Prox1, Radil, Zic5, Cnpy3,
Aarsd1, Cdkl3, Dscam, Gm10033, Ift74, Lamtor2, Mapre3, Osbpl3, Pgls, Scn5a, Scrn3, Spag16, Tmtc4, Vwa5b2, Zfp41, Adam33, Fgd3, Baiap2, Bnip1, Parn, 3110045C21Rik, Hspa12b, Kif17, Ksr2, Lrch1
